Organism: Homo sapiens
Source: Harmonizome dataset LINCS L1000 CMAP CRISPR Knockout Consensus Signatures
Set type: gene perturbation
Association: gene-gene associations by differential expression of gene A following perturbation of gene B
Measurement: gene expression by L1000 assay

Increased expression (250):
WDR7, PPL, NFATC3, STMN2, NEFM, SPINK1, TIMP3, GOLGA8A, MTUS1, POSTN, AKR1B10, ADGRL2, DMD, RGS5, CHD9, SPINK5, SLIT2, PHACTR2, ADH1B, RUFY3, LUM, OXA1L, PBX3, BEX1, FZD6,
FGA, FGB, ME2, SPRY1, CD93, HOPX, LGALS3BP, TMEM135, RTN2, AKR1C2, RELN, IKBKE, PLA2G2A, MPZL2, EML4, EHBP1, RIMS3, SMAD4, HPGD, ACAT1, UBE2E3, CTSG, VSNL1, DPYD, FASTKD1,
CRABP2, DPP8, FOCAD, ACAA2, DYNLL1, GPX2, FGG, TIA1, ZFHX4, TMEM45A, DCN, SEMA3C, TXNL1, ITM2A, DMTF1, NREP, SNCG, CDH2, PDGFD, HACD3, CEACAM1, DDX21, FMO2, GYS1, AHCYL2,
FRS2, ANKRD10, CDS1, SERPINB5, VPS72, KLF7, HK2, PGAM1, TENM3, ACTC1, RGS4, LMAN1, KCNAB2, ANXA3, PTGIS, B3GNT2, SEPTIN6, GULP1, DNMT3A, KPNB1, GABRE, SERPINF1, RTN4, EMC2, LAMA2,
MSL1, FGL1, TXNL4A, KRT1, SCNN1B, PNMA2, TCF4, SETBP1, PRPH, PLS1, MLLT10, USP6NL, KANK1, CD164, KIF1B, MEIS2, TTN, EIF4G1, TMCC1, IL32, ADIPOR2, MAPRE2, LEPROTL1, AP3B1, SLC16A1,
DLAT, VPS4B, SLC7A6, ESRP2, UBL3, ACSL1, FLT1, OSBPL9, MRPL3, MOXD1, ADAM10, EMP1, RBM47, ELAVL4, IDH1, CALD1, SOD3, MECOM, ALB, HPS5, PSCA, USP16, SUCLA2, CDA, RHOBTB3,
AKTIP, CASD1, CCT5, HOMER1, TCTA, SCPEP1, MMP2, MAN2A1, IKZF1, TUBB2B, AZU1, PIGB, SMCO4, ATRX, GUSBP3, DDR2, ACVR1B, ANKRD17, KIF14, RAB1A, LAIR1, SVEP1, IGF2BP3, MAB21L1, NCK1,
TAGLN, ZMYND11, PMEL, FABP4, PCCB, FGFBP1, ZMIZ1, ZMAT4, RBMS3, LOX, HSD17B11, ISL1, PDCD6IP, MYO6, SLPI, NDUFV2, SERPINA7, ABLIM3, MPO, NNT, RARRES2, CELF2, MYO5C, DLG1, MATN2,
PPP2CA, BSPRY, NEDD4L, PIGN, SNHG14, NNAT, GLOD4, NCAM1, AUH, ITGB1BP1, UBE2N, SON, FABP7, SRSF1, CLCA4, PRKAR2A, CEACAM7, SNX7, TYR, PEG10, PSMD10, UBE2G2, TCERG1, NDUFAB1, HLA-DPA1,
TYRP1, SAA4, PANK3, TM4SF1, COMMD10, DUSP2, ARL5A, TTR, ASAP1, RPS6KA3, KDSR, TMT1A, AVL9, CHRNA3, DPYSL2, YWHAE, C1RL, SLC25A24, WASHC5, MLXIP, YIPF5, SLC6A14, MDH1, HSD17B4, ABHD17B

Decreased expression (250):
IFI6, BAMBI, MDK, GRB7, MMP1, TFPI2, MYBL1, CDC20, KRT19, TXNIP, NKX3-1, SNHG32, SAT1, MAP7, IGFBP2, CLGN, SCGB2A2, CD40, BPHL, IRF7, RNF167, IFI27, ISG15, NTS, SCGB2A1,
BASP1, VCAM1, RAB13, DAXX, CRIP1, EIF5A, HTRA1, IGFBP5, PIP, MLF1, CHN2, ACP5, TFF3, NKX2-2, DRC9, AOC1, SLC14A1, BPGM, RNASE1, PXDC1, TM9SF3, PSAP, ZDHHC11, IFITM1, GMPR,
MX1, CUTA, ECI2, MLPH, ADIRF, TOR3A, SLC39A8, CD86, RGS10, ACSM3, IFT27, VEGFA, OSR2, ATF3, G0S2, TKTL1, ITGB3, DLX5, ZBTB18, NT5E, PLAAT3, FAM107A, ZBTB38, PSMB9, CYBRD1,
BANK1, PLAAT4, BTG1, NELFE, GALNT3, TFF1, SLC22A4, RIN2, CNPY3, SPINT2, BMP7, IFI44L, AQP1, RNF5, PPBP, DLX2, FJX1, CPA3, NEU1, SCGB1D2, IFI44, TUBB2A, RAI14, TBC1D31, LAMP3,
BCL2L1, PTK2, TNFAIP6, NIBAN1, BLVRB, ADRB2, CALB1, PGAP3, CEBPG, RRBP1, IRF9, CYBA, CRAT, FST, HERC5, BIRC2, HOMER3, TAPBP, ENPP4, AHSP, GCAT, DOCK4, TMEM14B, ARHGAP22, TRPS1,
TACSTD2, TBL1X, IFIT1, CBX7, VNN1, TRIM8, EVI2A, KMO, NPL, MRPS16, CST1, DEPTOR, ZFP36L1, SLC1A1, WT1, ABCC4, LARP6, PHF1, DEGS1, ARG2, HS3ST1, ALAS2, ARHGEF2, XCL1, CENPU,
NLRP2, POMZP3, IL1A, DNAJC12, TNFAIP3, CD83, ATP2B1, MMP10, IRX5, DDAH2, DEFA5, TFAP2C, RSAD2, HMGB2, ADAMTS1, IER5, GYPA, TMEM158, CA2, NUSAP1, CRISPLD2, ARHGAP29, PTK7, HSPA2, CSTA,
H2AC8, SERPINE2, BBX, ZSCAN18, PCK2, NVL, ITM2C, DIRAS3, CD9, MGAM, DERL2, UTP14A, SLC44A4, NTRK2, CPB1, GDF15, PDLIM4, DEFA6, MYRF, ODC1, DNALI1, SAP18, GUCY1A1, TENT5C, RPS4Y1,
TPPP3, SPON2, PF4, GALNT7, EHF, JOSD1, ALDOB, CTBP2, DMBT1, SRC, PPP1R11, JAG1, CLIC1, PER2, SLC24A3, PDGFC, HCRT, KLK11, IVNS1ABP, MS4A1, SMURF2, REG3A, SLC3A1, MAMLD1, DUSP6,
FAM131A, TIMM22, REG1A, NR0B1, SMOX, TPBG, MMP9, SLCO4C1, CCR7, FBXO11, SNX6, FOXA1, EPB42, CXCL3, NPR3, WDR91, TUFT1, GNG11, YTHDF1, USP18, IL7R, AAGAB, TIMM9, AXL, RFNG

Gene list: ROCK1
Rho-associated, coiled-coil containing protein kinase 1. This gene encodes a protein serine/threonine kinase that is activated when bound to the GTP-bound form of Rho. The small GTPase Rho regulates formation of focal adhesions and stress fibers of fibroblasts, as well as adhesion and aggregation of platelets and lymphocytes by shuttling between the inactive GDP-bound form and the active GTP-bound form. Rho is also essential in cytokinesis and plays a role in transcriptional activation by serum response factor. This protein, a downstream effector of Rho, phosphorylates and activates LIM kinase, which in turn, phosphorylates cofilin, inhibiting its actin-depolymerizing activity. [provided by RefSeq, Jul 2008] (NCBI Entrez Gene Database, 6093)
Link: https://ncbi.nlm.nih.gov/gene/6093
